Gene set: GSE135352 6 V 4 NAPABUCASIN HUMAN
Species: Homo sapiens
Database: Enrichr library RummaGEO DrugPerturbations 2025
Study: GSE135352
Set type: genes differentially expressed after treatment with a drug or compound
Resource: https://rummageo.com/

Up-regulated or higher (960):
ABCA10, ABCA5, ABCA8, ABCC2, ABHD17A, ABLIM3, ACER3, ACTR1A, ACTR3B, ADAM15, ADAM22, ADGRL3, ADI1, ADM, AEN, AFAP1, AFG2A, AHCYL1, AHNAK, AK4, AK5, AKAP8, AKT2, ALDH16A1, ALDH18A1,
ALDH1A3, ALDH7A1, ALKBH7, ANAPC15, ANKEF1, ANKRD13C, ANKRD27, ANKRD33B, ANO1, ANTXR1, ANXA11, ANXA4, AP1M1, AP2B1, AP2S1, APLP2, ARAP3, ARHGAP21, ARHGAP29, ARHGEF26, ARHGEF28, ARK2N, ARL3, ARL4C, ARMC10,
ARMC6, ARMCX2, ARMCX3, ARPC1A, ARRDC1, ARRDC3, ARSI, ASAP1, ASB9, ASF1B, ASS1, ATF4, ATF5, ATL3, ATP11B, ATP1A4, ATP1B1, ATP1B3, ATP6AP2, B3GALNT2, B3GAT3, B9D2, BABAM1, BAZ1B, BBC3,
BCAR3, BCL2L11, BDH1, BEGAIN, BEX2, BHLHE40, BICD1, BIRC2, BIRC3, BLACAT1, BMERB1, BMP8B, BMPR1A, BRINP3, BTF3L4, BUD23, BUD31, C13orf46, C19orf12, C19orf33, C1orf226, C2CD2, C6orf141, CACHD1, CACNA1A,
CADM2, CALM3, CALML4, CALR, CALU, CAMK1D, CAMK2G, CAMKK2, CAPNS1, CARHSP1, CARM1, CASTOR2, CAVIN1, CBX7, CCDC190, CCDC22, CCDC71L, CCER2, CCNL1, CCNT1, CD302, CD320, CD37, CD44, CD55,
CD81, CD9, CD99, CDC42EP1, CDC42EP4, CDC45, CDCA7, CDCP1, CDH12, CDIN1, CDK13, CDK16, CDK2AP1, CDK5R1, CEBPG, CELF1, CFAP95, CHAF1A, CHD6, CHGA, CHORDC1, CITED2, CKAP4, CKB, CKMT1A,
CLCC1, CLCN4, CLCN5, CLDN11, CLDND1, CLIC4, CLIP2, CLSPN, CMTM4, CNIH3, COL17A1, COL18A1, COL5A2, COL6A3, COL6A6, COLGALT1, COPG2, COTL1, COX6B1, COX7A1, CPSF6, CREB5, CRIM1, CRTAP, CSGALNACT1,
CSNK1G2, CTDSPL, CTNNA1, CTSC, CUBN, CUL1, CUX1, CXCL1, CXCL8, CYB561A3, CYB5A, CYB5B, CYBRD1, CYFIP1, CYP27C1, CYP51A1, DAND5, DCLK1, DDR2, DDX39A, DDX3X, DDX46, DDX56, DDX6, DENND1B,
DENND5B, DEPP1, DHFR, DHTKD1, DIO2, DLC1, DNAH5, DNAJA4, DNAJB1, DNAJB6, DNAJB9, DNER, DNMT1, DNTTIP2, DOC2B, DOCK1, DOCK11, DPH6, DPP9, DPY19L3, DPYD, DR1, DSTN, DUSP12, DUSP7,
EEF2, EFNA1, EGFR, EGR1, EGR4, EHBP1, EIF2S3, EIF3K, EIF4A2, EIF4EBP2, EIF4H, ELK4, ELOF1, ELOVL5, EMC10, EML4, ENC1, ENTPD1, EPAS1, EPB41, EPHA4, EPS15, ERBB4, ERCC1, ERGIC1,
ERMP1, ERN1, ERRFI1, ESRRG, ESYT2, ETF1, ETV1, EXOC4, EXOSC6, EZH2, FA2H, FADS2, FAM114A1, FAM20A, FAM246C, FAM32A, FAM53B, FAM53C, FANCB, FANCC, FBL, FBXL20, FBXO27, FBXO45, FBXW4,
FEZ2, FGF13, FGF5, FKBP9, FLOT2, FMNL2, FNBP1L, FOS, FOSB, FOSL2, FTL, FTSJ1, FUCA2, FUT4, FZD6, GABPA, GABPB1, GALNT10, GALNT11, GAN, GAS1, GASK1B, GATA2, GCLM, GCNT2,
GHITM, GIGYF1, GIPC1, GJA5, GJD3, GK, GLB1L2, GLRB, GLRX3, GMPS, GNA11, GNAL, GNE, GNL3L, GNPDA1, GOLGA3, GOLIM4, GPBP1L1, GPER1, GPKOW, GPR17, GPRC5A, GPX4, GRB10, GRID1,
GRK5, GRWD1, GSPT2, GTF2I, H1-2, H1-4, H1-5, H2AZ2, H3-3B, H6PD, HAPSTR1, HAUS8, HBEGF, HBP1, HDAC4, HELLS, HERC4, HERPUD1, HEXB, HIBADH, HID1, HINT1, HIP1, HIVEP1, HMGCR,
HMOX1, HNMT, HNRNPA0, HNRNPF, HNRNPUL1, HOMER3, HOXB8, HOXB9, HRNR, HSD3B7, HSPA4L, HSPA5, HTRA1, HYI, IBA57, ICMT, ID2, IDE, IDH1, IDI1, IER2, IFIT2, IFIT5, IFITM1, IFITM2,
IFITM3, IGF2BP2, IGF2BP3, IL13RA1, IL1R1, IL1R2, IL27RA, ILF3, IMPA2, IMPG2, INPP5A, INSIG1, IQCJ-SCHIP1, IRGQ, ISCA1, ISOC2, ITGB1, ITGB4, ITGB8, ITPR2, ITPRIP, ITSN1, IVNS1ABP, JADE3, JAK1,
JOSD1, JUN, KBTBD11, KCNH8, KCNJ14, KCNMA1, KCNMB4, KCTD7, KDELR2, KDM6B, KDSR, KIAA1217, KIF13A, KIRREL1, KLF17, KLHL11, KLHL15, KLHL21, KLHL24, KLK5, KPNA4, KPNA6, KRT16, KRT80, KRT81,
KRTAP11-1, LAMC2, LARP1, LARS1, LDB2, LDLR, LEMD1, LIF, LIFR, LIN7C, LIPG, LIX1L, LMNB2, LMNTD1, LONP1, LPCAT3, LRIG1, LRIG3, LRP3, LRP8, LRRC75A, LRRC8D, LRRFIP1, LSM14A, LSM4,
LURAP1L, LYST, LZTS1, MACROH2A1, MAFF, MAFG, MAGEB10, MAGED1, MALSU1, MAP1LC3B, MAP3K3, MAP3K6, MAP4, MAPK4, MARCKS, MAT2A, MCHR1, MCL1, MCM7, MCMBP, MCTP1, MCU, MCUR1, MDM4, MED31,
MEIS2, MEST, METAP2, METRN, METTL2B, MEX3A, MEX3D, MGAT5, MID1IP1, MID2, MIDN, MIIP, MIMS2, MKRN1, MLEC, MLF1, MLLT10, MLPH, MMP1, MNT, MPV17L, MRPL4, MRPS34, MSH6, MTCL1,
MTRR, MTURN, MVB12B, MXD1, MYCBP2, MYD88, MYDGF, MYH10, MYL9, MYO19, MYO1E, MYO5A, MYOF, MYPN, MYSM1, NAA38, NAAA, NAB1, NADK, NAIP, NAMPT, NANP, NAP1L1, NAPSA, NBPF10,
NBPF14, NBPF15, NCAM2, NCOA4, NDC1, NDEL1, NDST1, NDUFA13, NDUFA2, NDUFB5, NEBL, NEK6, NF2, NFIB, NGEF, NHSL1, NIBAN1, NOC3L, NOLC1, NOM1, NOS1AP, NOSIP, NQO1, NR2F1, NR3C1,
NR4A1, NRIP3, NT5C2, NTM, NTSR1, NUDCD3, NUDT19, NUDT5, NUMBL, NUP205, OAT, OAZ1, OMA1, OPA3, OSER1, OSGIN1, OSMR, OTOG, OTUD5, P2RY6, P3H3, PABPC4, PALM3, PANX2, PARP1,
PARP4, PARVA, PAX8, PBX3, PCBD1, PCDH1, PCF11, PCGF6, PCMTD2, PCNT, PCYT1A, PDAP1, PDCD4, PDCD5, PDE3B, PDE4B, PDGFC, PDIA4, PDIA6, PDLIM5, PDXK, PDZD2, PEBP1, PEG10, PET100,
PFKFB3, PFKM, PGLS, PHF10, PHGDH, PHLDA1, PHLDB2, PIGX, PIM2, PIR, PKP4, PLA2G1B, PLAU, PLBD1, PLCE1, PLCXD3, PLP2, PLPP1, PLTP, PNPLA6, PNPLA8, PODXL, POLR1A, POLR2E, POLR2J3,
POLR3GL, POM121, PORCN, POU2F1, PPA1, PPARGC1B, PPM1H, PPP1R15A, PPP1R3F, PPP1R9A, PPT1, PQBP1, PRAG1, PRDX2, PRDX4, PRICKLE2, PRKAG2, PRKAR2B, PRKCA, PRKCI, PROS1, PRPF31, PRPF38B, PRPS2, PRRG4,
PRXL2A, PSD4, PSMD2, PTGES, PTMS, PTP4A2, PTPN3, PTPRF, PTTG1IP, PTX3, PTX4, PUS7, PXDC1, PYGB, QPCTL, R3HDM4, RAB11FIP3, RABGEF1, RAMP2, RAP1GAP2, RASSF8, RBBP4, RBBP7, RBM12, RBM15,
RBM28, RBM3, RBMS1, RBP7, RCC1, RCC2, RDH13, REEP3, RELL1, RELT, RFC2, RGS3, RGS4, RGS5, RHEB, RIMS3, RIN2, RMND5A, RNASEH2A, RNASET2, RNF130, RNF157, RNF168, RNF182, RNF19B,
RNMT, ROBO1, ROBO4, RPL13A, RPL22, RPS27L, RSRC1, RSRP1, RSU1, RTTN, RUBCN, RYK, SACK1G, SAE1, SAMD4A, SAMSN1, SAR1B, SBDS, SCD, SCGB1D1, SDC1, SDC4, SDCCAG8, SDE2, SECTM1,
SELENOW, SEMA3A, SEMA3C, SEMA6B, SENP2, SENP5, SEPTIN10, SERHL2, SERINC5, SERP1, SERPINA3, SERPINB8, SERPINE1, SERTAD1, SFRP1, SFT2D2, SFTPA2, SGCE, SGK1, SH3D19, SH3KBP1, SH3RF2, SH3TC2, SHC3, SHLD2,
SHOX2, SIAE, SIAH2, SIGIRR, SIGLEC6, SIPA1L3, SIRT2, SKOR2, SKP1, SLC16A1, SLC1A3, SLC1A5, SLC25A23, SLC25A28, SLC25A33, SLC27A5, SLC35E1, SLC38A4, SLC44A1, SMARCC1, SMARCD2, SMURF1, SMURF2, SND1, SNX27,
SOAT1, SOCS3, SOD2, SORT1, SOWAHC, SOX9, SPATA13, SPATA46, SPC24, SPINT2, SPRY4, SPTBN1, SREBF2, SRGN, SRPX, SRRM1, SRSF2, SRSF4, SRSF6, SRXN1, SSBP4, SSPN, SSR3, ST18, STAMBPL1,
STAT3, STAT5A, STK11, STK32C, STMN1, STMN3, STMP1, STX10, SUGP2, SUMO2, SUN1, SUV39H1, SYAP1, SYNM, SYPL1, SZRD1, TAC4, TACC2, TAF7, TALDO1, TARBP1, TBL1X, TCAF1, TCF20, TCF7,
TCFL5, TCTN3, TEAD2, TENT5A, TEX2, TFAP4, TFDP2, TFE3, TFRC, TGFBI, TGFBR3, THBS3, THOP1, THRAP3, TIMM17A, TIMM17B, TIMM23, TIMM50, TIMP3, TIPARP, TLE1, TLE5, TM4SF1, TM7SF3, TMEM123,
TMEM158, TMEM183A, TMEM237, TMEM248, TMEM40, TMEM41B, TMEM50A, TMEM59, TMEM80, TMPRSS15, TNFRSF6B, TNFSF15, TNFSF9, TNNC1, TNPO2, TNS3, TOR1AIP2, TPH1, TPM4, TPRG1, TPST1, TRA2B, TRAK1, TRAK2, TRAM2,
TRIB1, TRIM59, TRMU, TSEN34, TSPAN1, TSPAN14, TTC3, TUBB2B, TUBB3, TULP4, TXLNA, TXLNG, TXNDC5, TXNRD1, TYRO3, TYSND1, TYW1, U2AF2, UACA, UAP1, UBA1, UBA2, UBAC1, UBC, UBE2E3,
UBE3C, UBL5, UHRF1, ULK2, UQCRH, URI1, USP54, UXT, VAMP1, VAMP5, VCAN, VCL, VEPH1, VKORC1L1, VMA21, VSIG2, WDR18, WDR45, WWC3, WWTR1, XRCC2, XRCC4, XXYLT1, YBX1, YWHAG,
YWHAQ, ZBTB20, ZBTB21, ZBTB38, ZBTB5, ZC3HAV1L, ZDHHC18, ZFP36L1, ZHX3, ZNF10, ZNF121, ZNF134, ZNF25, ZNF274, ZNF28, ZNF345, ZNF350, ZNF394, ZNF418, ZNF426, ZNF460, ZNF488, ZNF493, ZNF525, ZNF529,
ZNF551, ZNF562, ZNF587B, ZNF736, ZNF738, ZNF749, ZNF766, ZNF771, ZNF787, ZNF8

Down-regulated or lower (1099):
SAMD9L, MAP3K5, MFNG, SRRM3, F11R, CLMN, TAS2R43, ZNF608, CNEP1R1, VGF, OSGIN2, BCL2L2, CIBAR1, USP53, ZNF175, UBE2V2, AGR2, TIGD2, FN1, ABCB1, ACAD8, TIFA, SYNPO2, APOL6, XPO7,
ARHGEF39, TINF2, RNF8, RNPEP, METTL15, INTS8, MYH15, PICK1, CPE, C1GALT1, OTUB2, PSMC1, SDCBP, NGLY1, DGLUCY, DSPP, AZIN1, SPSB2, EEF2KMT, OGFR, ZNF620, DYNLL2, RAI14, TMEM186, IER3,
EIF5, PGAP2, CHMP7, CDCA7L, NCALD, PABPN1, ZNF860, PAPOLA, ACOX1, GPRASP2, PPP2R2A, GRAMD1B, LIPC, COPA, RELCH, MGAT4A, RABEP1, NATD1, CP, RORB, NUP98, PTDSS1, LCMT2, SCN5A, CREBZF,
GADD45A, FMN1, ATP6V1C1, MALT1, ARL6IP1, NCAPD2, RASSF3, TMED10, SF3B3, CARMIL1, ZNF75A, PDCD1, JUP, DNAJB5, MGME1, RUMY3, PCDH15, MBIP, TADA3, XPO5, PLEKHA2, DDX60L, RRP15, HOXB13, PDE4DIP,
MOV10, CXXC1, DENND2C, MRPL10, MRPL30, SNW1, SART3, NEO1, RBM8A, PBX2, MOK, C9orf78, IVD, LAPTM4B, MICAL1, ZNF287, PLEC, GORASP1, CCDC85C, PNLDC1, RASL10A, SARAF, TSC22D3, SEC23B, EIF3C,
TRPC1, ADAMTSL1, SLC38A6, CDC42BPB, PCM1, ZNF510, PRG2, UBE2L6, CILK1, RND3, PMM2, APAF1, TMEM127, ELOVL6, MTERF3, BNIP3L, SAP130, EFR3A, CCR1, ZNF189, ATP6V1H, LIG4, PARP10, RRP36, CERS6,
TMEM68, ABCD4, RAMAC, RASSF2, SP140L, BRSK2, NUMB, APOL1, NBPF8, PPP4R4, MAPRE2, ERLIN2, MAP4K4, CTR9, LY6E, APOBEC3D, FECH, CYP7B1, DHRS7, ZDHHC2, MAML3, ANKMY2, ATP8B1, TRABD2A, INPP4B,
SOS2, BTN2A2, DARS1, KIF26A, ISOC1, LGALS3, SPOP, GLRX5, NSMAF, PTCD3, ANXA10, ZC3HAV1, KRCC1, PSG2, MRPL44, CASP8, ELMOD3, SEPTIN11, CAPRIN2, VRK1, NES, RNF114, HSP90B1, PPP1R12A, AHSA1,
PDE8B, ZBTB24, MAPKAPK3, CTSH, PNMA1, HOMEZ, PCGF5, HAPLN1, ASTE1, NCR3LG1, RDH11, SLC35F2, DDX24, SEC61A2, PABPC1, CMAS, EDARADD, ATL1, FHIP2B, HLA-DRA, H2AJ, IL4R, RALGPS2, NUDCD1, TAS2R45,
RAB6B, PDLIM4, APOBEC3G, FRK, RCOR1, H2BC12L, EZR, VCPIP1, DERL2, CHD8, CHRAC1, SLC39A9, NMU, EBAG9, VCAM1, SNUPN, HDAC2, MAGEH1, B3GAT1, AURKB, ENPP1, RAB13, BAG4, HELQ, JRK,
IARS1, PGGHG, ZWINT, CREB3L4, ANK1, RRAGD, VIRMA, RIMKLB, DLGAP5, LMO4, MCOLN3, TBX18, P4HA2, SLC2A12, LRRTM4, LRP12, YTHDF3, NR1D1, KBTBD8, E2F8, C2orf42, CXXC5, LGALS3BP, FAM89A, RMDN1,
ATP6V0A4, ZNF691, PRKD3, POLR3D, TLCD1, C8orf58, TBCE, NEK11, RPL7, PIP4P2, ENY2, H1-0, DECR1, CPNE8, RRS1, ITPRID2, SRP68, ALS2CL, WBP1L, NDRG1, ACTR6, OSTF1, TNIK, SHISA5, SAV1,
TXNIP, ERC2, EEF1A2, TMEM116, IFIH1, SYNPR, CASK, TDRD7, CXCL6, ACP2, ACSL4, C12orf43, PGM1, MSANTD4, N4BP1, RBM34, ABCG2, ZBTB14, ZNF391, GDI1, YWHAZ, ZFTRAF1, FSAF1, ZNF34, NRDE2,
MYO1D, UBR5, CLU, CLBA1, PPP1R9B, LIMK2, IGF2, MEX3C, MMADHC, ZNF594, MTARC1, KPNA5, PPP3CC, AMBRA1, EIF2S1, LONRF2, PCDH9, ARTN, SH3GLB1, SPATS2, MAP2K4, PDPK1, MAPKAPK5, AGGF1, MYO6,
CDK9, TTLL10, SYNRG, KIF18A, RPE65, SEPTIN9, PSME1, TGFBR2, HMMR, BRPF3, PRPF8, YDJC, THYN1, SLPI, SATB1, CLEC4E, FBXO9, CABYR, IARS2, BACE2, C1RL, CCDC25, STX6, ARCN1, PLXNA1,
CMTR2, WLS, NMI, TPX2, SEC14L1, TMEM184C, NOL3, PLPP6, MTERF4, PUF60, MAF1, SULF2, ACOT2, ARHGEF2, THTPA, GEMIN2, UST, SLC45A1, S100A2, PPP2R5C, UNG, IQGAP2, METTL23, YARS1, SNX6,
GSR, S100A5, CDK8, TGFB1, GAD1, ZNF613, ZNHIT2, COG2, ETS2, H2AP, CCNB1IP1, PCNX4, MAPK1IP1L, ZC3H14, RNF111, TNFSF4, SHARPIN, NEDD4L, PCDHGC3, SDSL, PHIP, NIN, TMEM64, TBPL1, IFT43,
TCTN1, IRS2, ANKRD18B, RBM4, SCG2, SRSF8, RNF20, TOM1L1, GPR137B, CHURC1, EDIL3, PTK2, AP1G2, NECTIN3, LRRC1, IFT81, PPP1R13B, CSTF2, AIG1, TRIM55, WASHC3, HJURP, CFLAR, PLCB1, VEZT,
USB1, LIAT1, MLLT11, ZNF622, MAP7, ZBED5, EIF2AK4, SEC14L3, STRN3, GFI1, UBR1, CASP1, CALB2, USP4, KHNYN, CRYBG1, NT5DC1, USP51, SFMBT1, SALL2, NEK2, NONO, TAB2, PIP4K2A, PPIL4,
DLST, ZFP92, JCAD, IPO8, DMTN, KLF2, RACGAP1, MED6, LMAN2L, GMNN, VMA12, PSME2, TADA2A, SHOC1, TGFB2, SLC18B1, LAP3, MNAT1, SNCG, GDAP1, SLC16A3, SERPINB9, MAX, RORA, SHROOM3,
DSE, CARD6, SMYD4, NDFIP2, GLOD4, SPATS2L, TRIP11, ACTN1, NCOA2, SDAD1, COL27A1, STK24, A1CF, TEAD3, METTL18, TMCC3, TACO1, SLX9, ADD2, ALKBH1, SLC2A3, C1orf74, ZNF251, GAMT, PRMT6,
METTL3, PEX12, TRIM44, DARS2, EMC2, RAB14, CSPP1, FZD1, BCO2, BAZ1A, SUOX, SAMD9, LACTB2, MICAL2, GORAB, ZNF318, L3MBTL3, RRM2B, MAP7D3, SFXN1, ZBED3, SOSTDC1, ARFGAP2, CCRL2, ATXN2,
CNOT7, CEP290, ELOC, CINP, CCAR2, TDG, MCOLN2, PER2, PRKACB, TARS1, PDLIM7, DDX60, BRF1, COPS5, ZNF319, HLA-B, LAMTOR1, AATF, ZNF696, KCTD9, ZNF195, PSMC6, BCL9L, FAF2, TRIP4,
S100P, PNKD, RBM47, PSMF1, CCR5, PYGL, BIRC5, PSEN1, ZNF397, FMNL3, VNN2, VXN, SYNJ2BP, ZDHHC23, SNAPC1, GRINA, CLDN19, NAT10, TNFAIP2, FUS, ARFGEF1, NEIL2, PCK2, TRAPPC6B, BANK1,
CDCA2, SPRY1, TPD52, LAPTM5, MSI1, PGK1, AKAP12, TIMM9, NUDT16, ZNF764, INF2, LYN, CENPW, TEFM, AGPAT5, AKR1B10, GCH1, PRICKLE1, CDC42EP3, CCNK, ZFP41, FNTA, ARHGAP42, POC5, LYRM2,
PKN1, INVS, MTMR9, ZKSCAN7, WWP1, KIFAP3, RAB9B, EFNA5, FBXO25, MOB3B, PALLD, NIPAL1, NCAPG, ZNF706, NR5A2, MCM4, NSMCE3, ZBTB25, UBR7, IL18, SYTL5, SRP54, AIDA, SMAD3, DHRS3,
TPGS1, ARPC3, TACC3, CLSTN3, STK39, STT3B, CLK3, TLK2, TTC8, PSMD5, BDNF, ERO1B, TLL1, SNX18, FAM120AOS, FITM1, TTC7B, ADAMTS6, CWC27, LLGL1, INTS6L, APOBEC3H, TMEM70, IPO4, GTF2E2,
TNFRSF10A, ATG14, CORO1C, MAN1A1, GPR176, NELFE, MARCHF9, SPMIP4, CCDC51, JKAMP, GNG2, PRKCH, ESCO1, DEF6, CCDC59, PDE4A, E2F3, PLK1, FAM3C, ARMCX5-GPRASP2, LGALS8, ALS2, ZDHHC13, LPAR3, TRAIP,
CEP162, SUPT16H, HMGA2, TMEM177, GDF15, TLR1, NCOR1, TOP1, NAA30, S100A4, APOBEC3C, SPDYE18, PHGDH, CYB5D1, LRRK1, SH3BGRL2, CFH, ZFYVE26, SEC23A, HLA-C, DRAP1, PRND, CYREN, RTL3, ASB7,
PIP4P1, ACBD3, CHMP4B, SLC3A2, FBXL19, MRPS7, NKX3-1, RGPD1, TMEM87B, SLC17A8, ZNF76, TTPAL, NRIP1, SMIM36, BPI, GOLGA8B, GTF2H4, ARL14EP, CDC40, ACHE, TOGARAM1, PEX3, DNAJC22, RNFT1, MOGAT2,
FRMD4B, CARD10, POLG2, ZBTB18, LAMB1, AKT1, NCBP1, BCKDK, PSMD10, PRSS23, USP30, SLC16A7, FZD7, RHNO1, SHLD3, RTF1, KDM5B, MDC1, ATP2B1, RFWD3, SS18, RCSD1, PARD3B, USP47, CNTROB,
REEP4, HERPUD2, GALC, ERCC5, FERMT2, PRR13, FMNL1, LEO1, KCTD10, TSPAN13, SLC43A2, RFLNB, GPRC5C, CPSF2, ZNF292, ZSCAN29, KLK6, C18orf54, SMG8, ZNHIT6, CCDC137, ATP8B2, CHMP6, SIPA1L1, TUT1,
C6orf89, HNF4G, ZNF623, MRPL49, IL1RAPL1, SETD3, MXI1, CNN3, PSMB9, LDHA, ANKRD18A, PATL1, DNAAF2, GBP1, BRD3OS, CRPPA, INTS10, IFT70A, RHOBTB2, UGCG, MTHFSD, LSM1, DUSP6, UBE2W, WBP11,
DDX17, RXYLT1, CENPA, HIVEP2, KRT13, COL10A1, NFE2L1, KIAA0753, NSD3, PRMT5, CACNG6, DZIP3, MTFR1, ACTN4, SERPINA1, DDX28, NEMF, AMOTL1, BACH2, TSPYL4, NIPSNAP1, KIN, SCGB3A2, ATG13, ZNF7,
DHX16, FSTL1, MAP4K5, RAP2C, VPS25, MARK3, DTX3L, EPS8, AGPAT4, GGH, C6orf47, LCA5, TTI2, PRKCQ, SLC7A2, CDC42SE1, MARCHF3, MLH3, OAS3, DEAF1, CPEB4, TRMT5, TELO2, CEP83, CNDP2,
NUDT11, DHX38, STS, TRANK1, IGFBP4, TNFSF13, PRR3, NHSL3, RAC2, RB1CC1, TMEM203, PRORP, PPP1R3E, PIK3R1, UBE2E2, RAPGEF2, DDHD2, ZNF79, PLAUR, ASH2L, RIPK4, FCF1, UNC5C, WRN, KIF4A,
EP400, ZNF18, ZC2HC1C, SPRED3, GATA6, MAP3K9, PRDX5, CHCHD7, FIP1L1, PLEKHA5, DNAL1, MTDH, SACK1H, AKR1B1, TRMT61A, ADD3, ZNF281, PLPBP, FAM111A, LEPROTL1, SLC20A1, NGDN, SLC7A11, ACTR10, ELP3,
POLR3B, DPYSL2, HNRNPLL, TBC1D4, CKAP2L, SLTM, BBX, ATP6V1B2, PPP2CB, COG3, HSPH1, ZSCAN20, GATA3, AIMP2, MRPS18B, B3GALT5, VPS33A, GNG12, OSBPL10, EEF1D, WDHD1, TOMM34, KPNA1, AREL1, RNF167,
TP53BP2, RNF217, PAWR, CHPT1, CNST, TNFRSF10D, CYRIB, HCFC2, TOP2A, EXOG, AFDN, NDRG2, PNMA2, RAB11FIP1, TOX4, SCFD1, MB, CHD7, SYNGAP1, KLRC2, ALDH1A1, KRT19, FRMD6, APEX1, GPAT4,
NUDT18, ERAP2, LASP1, ZNF839, F2R, CACNG7, GLRX, PPP2R5E, UGP2, PLRG1, RCN1, TSC22D2, EIF4G2, ZNF395, PHF23, ERI2, CDK15, DDAH1, PLEKHB2, ARHGEF40, TRIM21, DCTD, DCLRE1B, BLTP3B, ATMIN,
EIF3E, ZC3H10, SIX1, NSRP1, GPHN, CDK17, FSIP1, ATP6V1D, ANGEL1, TERF1, SHCBP1, TCHP, RHOBTB3, WARS1, INTS6, HARBI1, SSH1, STAU2, AURKA, RBM25, CFAP73, QTMAN, PPARG, KIF13B, PARP14,
CKAP5, DCAF13, UPRT, KTN1, RTRAF, ATG3, VTI1B, ZNF658, PIGBOS1, STAM, HIF1A, PPP1R16A, SCYL1, AKAP5, DDX39B, SMCR8, FGD4, ESPNL, NTPCR, ATP6V0D2, TRAFD1, BAG5, SLC16A9, RBIS, TEP1,
PPP1R1C, GNL1, ZNF697, ZMYM3, AGFG1, COMMD3-BMI1, GOLGA7, LMBR1L, SCRN1, HTR7, RIOX1, SCO1, RPS6KA3, HMG20A, ARMCX5, TNFSF10, ELOF1, BST2, SNX14, F2RL1, FLOT1, FHIP1B, SHH, RNF128, C8orf33,
BCAT1, PRKG1, NEK9, HMGN3, NARS1, PRNP, NEIL3, CDC25B, IFI30, R3HCC1, SHTN1, TCEAL8, CEP128, DCAF5, BTBD3, WDR5B, PTPN14, TMEM150A, FAM167A, GUF1, KNSTRN, PBK, RAPGEF5, PLEKHA6
